Organism: Homo sapiens
Source: Enrichr library L1000 Kinase and GPCR Perturbations
Set type: genes differentially expressed after knockdown, knockout, mutation or overexpression of the named gene
Resource: https://clue.io/

Up-regulated or higher (300):
GTF2H2B, INO80D, STX7, TAF9B, TAF4, ST8SIA2, TDRD1, LRP6, ADGRA3, MTF1, CPAP, NKX2-8, WNT1, UBE2I, YIPF3, RPS3A, RAC1, GUCY1A2, ATP8A1, OR2H1, PLIN1, IFT52, MGA, DNAJC24, ARSD,
PGM3, ACHE, MAN1A2, EVI2A, DRC4, CHRNB3, SLC35E2B, CAPN5, NGB, BTG1, H2AC18, PLA2G2D, ABCB8, GNAZ, ZPR1P1, SCN8A, ESRRB, SLIT3, PDP1, KLHL25, CRYGC, PAX3, IL21, MKRN7P, SARDH,
CDH7, KCNK1, SDHD, MAIP1, DNMT3L, LAMTOR5, PUM3, ATXN2L, RAB7A, NPIPB3, UBE2D2, MC4R, FGD2, ICA1, ATG5, ZC3H7B, PHLDA3, MLNR, HRAS, F9, OSM, SLC35E2A, ANKRD2, EFR3B, COL19A1,
ST3GAL6, OR10C1, ERO1A, SSX5, GON4L, MYLK, STC2, CEACAM21, LRRC3, SAFB, SLC37A1, TRADD, RHAG, GJB1, MAL, ZNF177, KANK3, PPP4R4, DYM, IGF2BP3, RRAD, CEP192, ZSCAN9, EIF3J, NTHL1,
AMH, ARFGEF2, CRLF2, ST8SIA5, ASMT, RAB6A, KCNQ4, LOXL2, LPCAT4, SOX14, CLK2, LOC399491, GRTP1, LFNG, RBP4, DICER1, HOXB6, PIDD1, CYRIB, NFATC2IP, MTHFR, GAL3ST1, RTF1, LOC100130741, TTLL5,
NDE1, KLF17P1, FOXD2, RPL9, ANKRD6, EXTL1, ZNF180, FADS3, DRICH1, AVP, GSPT1, GUCA1A, SH2D3C, CHRNA10, SLC16A3, CRYBA2, FRMPD4, TASOR2, TXNL1, GPR75, PSMC6, MBD2, LOC100130331, IQSEC1, UFL1,
NPY6RP, OR1F2P, CD5L, RPS12, RALGAPB, LHX5, PDIA5, TJP3, WTAP, HNF1A, SRP72, CTLA4, RPL13, EEF1A1, CHUK, TFCP2L1, EPS15L1, ZIC4, CYSLTR1, HTR7, ZC3H7A, FARP2, GRIK2, HIKESHI, ZNF614,
ELP6, PRDM12, EPB41L1, KIF3C, PIK3C3, H3-4, ALX4, ELOVL6, COQ8A, GPR161, CARS1, CEP68, CA6, KCNC4, RAP2A, CDK3, ASIC3, DLL3, TNR, TIMP1, TMPRSS5, ANXA2P1, NBN, RARB, KAT2B,
LOC220077, PDCD1LG2, GAB1, RASGRF1, LYZL6, CCNL2, ATP4A, MOGAT2, CPSF4, BTRC, DNAAF1, AFAP1, IRX5, SLC12A3, TAF7, BECN1, SLC5A7, CCAR2, RASAL2, WEE1, NFKBIB, IL12A, HOXD10, AFDN, TNN,
CDKN2D, PCSK1N, BORCS6, FRG1, RAPGEF3, UBQLN4, RIGI, TMEM156, RPLP0, H1-1, CCDC88C, DOC2B, OR3A3, CACNA2D3, GCC2, CCL1, PSMG2, FRYL, MAPK8IP1, USP34, PLEKHH3, KCNA6, GOLGA8H, TP73, CSF2RA,
SEMA3D, TPT1, RDH11, LCMT1, SEMA3B, INSRR, LAMB4, CUX2, RNASEH2A, CTBP2, POLR1B, KLHL1, ELOA2, KIDINS220, GP9, LOC100129250, STK4, BOLA1, GC, PRND, BORA, RUFY3, MTMR8, TNNI3, MRPL3,
TPBG, ICOSLG, MTCL2, PODXL2, WAPL, BST2, KCNB1, ARHGAP45, BMP3, CAMK2G, PPP2R2D, USP11, WDR83OS, RPS10, GNG7, MATN4, POLL, C1QL1, TNXB, CBARP, UGGT2, SMARCA4, ZNF287, SCNN1B, LINC01963

Down-regulated or lower (300):
ABCC9, ABHD8, ACRV1, ADAM18, ADAM9, ADRA1A, AGER, AGGF1, AGPAT3, AIMP1, AKAP5, AMDHD2, APOBEC1, ARC, ARK2N, ASB7, ASPSCR1, ATF7, ATXN3, B9D2, BAZ1B, BCAS2, BFSP1, BORCS8, BRAF,
BRIP1, BTAF1, BTN3A2, BUB1, C6, CABYR, CACNG1, CADPS, CATSPERB, CCDC134, CCHCR1, CCNB1, CCNT1, CDC14B, CDC45, CDK12, CEMP1, CENPB, CENPO, CFAP70, CHML, CHODL, CHRNE, CIT, CLN6,
CNKSR2, COL5A3, COPS7A, CPNE6, CR1, CRY2, CRYAB, CSF2, CSN2, CTCF, CYP2C8, CYP7B1, DAPK2, DBF4, DDAH1, DDB1, DDX23, DHX40, DIABLO, DIAPH2-AS1, DNAJA3, DSC1, DSTN, DUSP14, DYRK1A,
ECM2, ENPP1, EPB41L5, EPHA5, ERCC3, ERLIN2, EXOC7, EXT2, F10, FAABTP, FASTK, FBXO22, FEM1B, FEM1C, FES, FKBP1A, FLJ20712, FOCAD, G6PC1, GALT, GCLM, GDAP2, GDF11, GDF5, GEMIN4,
GGA3, GHR, GID4, GLE1, GMEB1, GNL3LP1, GNPDA1, GORASP2, GOSR2, GPATCH4, GPR22, GRIP1, GSG1, GYS2, H3C11, HABP4, HACD3, HAUS3, HBEGF, HEMK1, HMGB1, HMGXB3, HNRNPH2, HOXB13, HRH1,
HUNK, ICE1, IFT27, IFT46, IGH, IK, INCENP, INPP5J, IRF3, KCNA4, KCNQ1DN, KDM4A, KIAA0319, KIAA1614, KLK2, LCAT, LILRB4, LOC157562, LRAT, LSM12, LSM14B, LUC7L2, MAGEB4, MAGEC3, MARCO,
MBD5, MCM6, MED31, MEF2A, MEFV, MGST2, MINAR1, MLLT1, MORC3, MRPL46, MS4A5, MTA1, MTERF1, MTMR1, MYH15, MYH3, MYO7B, NAA15, NBAS, NCAPH, NCBP1, NCDN, NDST3, NDUFA9, NEK2,
NFRKB, NFX1, NOP56, NPAS1, NSD3, NUCB2, NUP54, OPN1SW, OR3A1, OSBP, OXSM, P3H1, PAK4, PCDHGA11, PCGF1, PDE11A, PEX12, PHF10, PHF21A, PIK3C2G, PIK3R5, PILRA, PKD2L2, PLA2G3, PLA2G5,
PLEKHA5, PLEKHM2, PLPPR2, PNP, POLR1HASP, POLR2B, POLR2C, POU2F3, POU3F1, POU6F1, PPP1R10, PRB1, PRKAR2A, PRPF18, PSG11, PUS7L, PXMP4, RAD17, RASSF1, RBM48, RCC1L, RCE1, RHBG, RIOK2, RIPK4,
RMDN3, ROBO3, ROM1, RPE65, RPL12, RPL19, RPL32, RPL39L, RPLP1, RPS21, RRAGB, RUNX2, SDC2, SEC31A, SENP5, SERPINF2, SH2D2A, SH2D4A, SHB, SIM1, SIRT2, SLC15A1, SLC18A2, SLC23A2, SLC25A17,
SLC38A12, SLC5A5, SLCO1A2, SMCO4, SMG8, SMG9, SNTB2, SOCS3, SORT1, SRD5A1, SSX2IP, STARD7, STOML1, SYNCRIP, TCP10L3, TEX261, THEM6, THUMPD2, TLK1, TMCO1, TMEM209, TNFRSF21, TNFSF12, TNK1, TNP1,
TP53BP2, TRAF6, TRIT1, TRMT9B, TTLL4, TWF1, UBN1, UGT2A3, UGT2B15, UMPS, UNC93A, VAC14, WBP11, WDR76, WSB1, YPEL1, ZBTB44, ZBTB6, ZFR, ZKSCAN3, ZNF24, ZNF3, ZNF440, ZNF446, ZWILCH

Gene list: NPBWR1 knockdown 96h HCC515
